GSE218580_1_v_3_fentanyl_mouse
Mus musculus (genes given as human orthologs), Harmonizome dataset RummaGEO Drug Perturbation Signatures

control vp biol rep ventral pallidum sex male bulk rpl22ha aav rg cre ribotag mouse line vs npas positive biol rep ventral pallidum sex male npas+ vp cre rpl22ha ribotag mouse line (RummaGEO, )

Study: GSE218580
Link: https://rummageo.com/term-search?q=GSE218580
Set type: drug perturbation
Association: gene-drug perturbation associations by differential expression of gene following drug perturbation
Measurement: gene expression by RNA-seq

Increased expression (544):
ABCA7 ABCB10 ABCF3 ABTB3 ACOT7 ACTR1A ADAM11 ADAMTS4 ADAP1 ADARB2 ADCY6 ADSS1 AGGF1 AGPAT4 AHI1 ANAPC2 ANKRD44 ANO4 AP1S2 APBB1 APBB2 APLP1 APPBP2 ARHGAP24 ARHGAP36
ARMCX4 ASPA ASTN2 ATG4C ATP6AP1 ATP9A B3GAT2 B4GAT1 BACE1 BAIAP3 BASP1 BCAS1 BEND6 BFSP2 BIN1 BPNT1 BRS3 BUB3 C1QL1 C1QL2 C1QL3 CA10 CACNG4 CADPS2 CALB2
CALCRL CAMTA1 CAPN5 CASTOR2 CAV1 CCDC184 CCP110 CCT8 CD82 CD83 CDC42EP2 CDH10 CDH13 CDH18 CDH20 CDH24 CDH6 CDIP1 CDK18 CDR2L CEP170 CHADL CHD5 CHL1 CHST5
CLCN5 CLDN11 CLGN CLSTN2 CLSTN3 CMIP CNKSR3 CNTN1 CNTN2 CNTNAP2 CNTNAP4 CNTNAP5 COBL COL27A1 CORO1C CPEB2 CPEB3 CREG2 CRH CSPG4 CSTF3 CTIF CTNNA2 CTPS2 CTR9
CUL7 CYP51A1 DACT1 DAPK2 DCTN2 DDC DDHD2 DDX17 DEGS1 DENND6B DESI1 DGKK DHCR24 DIS3L2 DNAJB2 DNAJC6 DPY19L1 DUSP15 DUSP26 DYNC1I1 DYNC1I2 DZANK1 EDIL3 EEIG1 EHD3
EID1 EIF4A3 EIF4G3 EIF4H ELAVL3 ELL2 ELOVL6 ELP2 ELP3 EMC1 EML1 EML2 ENPP1 ENPP6 EPHB1 EPHB6 EPM2AIP1 EPN2 ERO1B ESR1 ETV1 EVI2A FA2H FAF1 FAIM2
FAM89A FAR1 FDPS FEZ1 FIBIN FKBP4 FOXN3 FRMPD3 FUBP1 FXR2 FXYD6 G0S2 GAA GABRA3 GABRQ GAL3ST1 GAMT GARS1 GDI1 GFRA2 GJB1 GJC2 GJC3 GLRA1 GLRA2
GLRA3 GLRB GLTP GMPS GNAI1 GNAS GNG2 GPR101 GPR17 GPR62 GPRASP1 GPRASP2 GRB10 GRIA4 GRIN3A GRP GSN GSS HAPLN2 HAPLN4 HCFC1 HCN4 HDAC11 HEATR3 HGS
HMBOX1 HMGCS1 HNRNPA3 HNRNPH1 HS3ST1 HS6ST2 HSP90AA1 HSP90AB1 HSP90B1 HSPA4 HSPA4L HSPA8 HSPH1 HTR1A HYOU1 IDH1 IDI1 IGSF8 IL4 ILF2 IMPACT INPP5F INSC IRS4 ITGA3
ITGB4 JAM3 JOSD2 JPH1 KANK1 KCNH2 KCNIP1 KCNJ9 KCNK9 KCTD4 KIAA0930 KIAA1958 KIF19 KIF21A KIF26A KIF3A KIF3C KIF5C KIFAP3 KLF11 KLHDC10 KLHDC2 KMT5A KNDC1 L1CAM
LBR LGI3 LHFPL5 LIG1 LIMS2 LMTK1 LPAR1 LRPPRC LSAMP MAB21L1 MAG MAGED1 MAGED2 MAGEE1 MAP4K4 MAPK7 MAPK8IP1 MAPK8IP2 MAPT MARCHF8 MARCKS MARCKSL1 MATN4 MB21D2 MBOAT7
MBP MC1R MCAM MCF2 ME2 MEGF11 MFSD6 MICAL3 MICALL1 MINAR2 MMP15 MOBP MOG MPZL1 MTURN NALCN NAP1L3 NAP1L5 NAV1 NCALD NCAM1 NDFIP1 NDRG1 NDST4 NECTIN1
NELL1 NEU4 NFASC NGB NINJ2 NIPAL4 NKAIN1 NKD1 NKX6-2 NLGN3 NMRAL1 NOVA1 NPR3 NPY2R NR2F2 NR3C1 NUDT4 NYNRIN OGFOD1 OLFM2 OLIG1 OLIG2 OPALIN OPCML OSBP
OSBPL7 OXTR PACS2 PAFAH1B3 PAK3 PAPSS1 PARD3 PCDH15 PCDH17 PCDH20 PCDH9 PCYT2 PDGFRA PDIA6 PDLIM1 PDLIM2 PHF10 PIGK PJA1 PKD2L1 PKP4 PLCXD2 PLEKHA1 PLEKHG1 PLEKHH1
PLLP PLP1 PLPP2 PLPP4 PLS3 PNCK PNMA3 PNOC PODXL2 POLD2 POP4 POU6F1 PPFIBP1 PPIP5K1 PPP1R14A PPP1R21 PPP1R26 PPP2CA PQBP1 PRICKLE1 PRKACB PRKAR1A PRKCQ PRKG1 PRLR
PRMT3 PROM1 PRR18 PSMD1 PSPC1 PTPRU PUF60 PUS7 QDPR QPCT RAB27B RAB9B RABGAP1L RAD21 RANGAP1 RAP1A RAP2A RBBP4 RC3H1 RCAN3 RDX RELL1 RESP18 RFFL RFTN1
RIMS3 RNF122 RNF128 RPN1 RRAS2 RTN3 RUSC1 RWDD2A SACM1L SAPCD2 SATB1 SCAMP5 SCCPDH SEMA3C SEMA4D SEMA4F SEMA5A SEMA6A SEPTIN7 SEPTIN8 SERINC5 SEZ6L SEZ6L2 SFPQ SGSM1
SH3BP4 SH3BP5 SH3D19 SHC4 SHH SHROOM2 SHTN1 SLC17A6 SLC18A1 SLC24A3 SLC27A4 SLC45A3 SLC6A7 SLC7A3 SLC8A3 SLIT3 SLITRK1 SLITRK4 SMTNL2 SNAP91 SNX15 SORCS1 SORCS3 SOX10 SOX3
SOX4 SOX8 SPART SPNS2 SPOCK2 SPOCK3 SRCIN1 SREBF2 SSR1 STAM STARD4 STIP1 STK32B STK39 STMN4 STRIP1 SUSD5 SV2A SYT11 SYT13 SYT17 SYTL2 TAC3 TALDO1 TCAF1
TECR THOC5 THSD7B TKT TM9SF3 TMBIM1 TMCC3 TMEFF1 TMEFF2 TMEM125 TMEM130 TMEM132C TMEM163 TMEM255B TMEM278 TMEM63A TMEM98 TMPO TMX4 TNFRSF21 TPPP TPPP3 TRAF4 TRAK2 TRIM13
TRIM2 TRIM3 TRIM59 TRIM67 TSHB TSPAN15 TSPAN2 TSPYL2 TSPYL4 TTC9 TUBA1A TUBA1B TXNL1 UBXN4 UGT8 UHMK1 UNC5B UNC5D USP11 USP14 USP22 USP30 VCP VSNL1 VXN
WDR6 WNT3 WRAP53 WSCD1 XRCC3 XYLT1 XYLT2 YARS1 YWHAG YWHAQ ZBTB11 ZCCHC12 ZCCHC18 ZDHHC20 ZER1 ZFHX4 ZFR2 ZNF512 ZWINT

Decreased expression (609):
ABCA1, ABHD6, ACAA2, ACAD11, ACADM, ACADS, ACAP1, ACE2, ACOT11, ACSBG1, ACSBG2, ACSF2, ACSL6, ACSM4, ACSS1, ADARB1, ADHFE1, ADK, ADORA1, ADRA2B, AEN, AFF1, AFP, AGTRAP, AHCYL1,
AHNAK, AKNA, AKT2, ALDH1L1, ALDH4A1, ALDH7A1, ALDOC, ANKRD45, ANKRD65, ANXA1, ANXA2, ANXA5, AOX1, APOBEC1, APOE, AQP4, ARHGAP18, ARHGAP29, ARHGEF25, ARHGEF26, ARSI, ART3, ASPG, ASRGL1, ATP1B2,
ATP6V0A2, ATXN1, AXL, B2M, B4GALT1, BAALC, BATF, BATF2, BCAR3, BCL2, BCL2L14, BCL3, BHLHE40, BHLHE41, BIK, BLOC1S2, BMPR1A, BMPR1B, BTBD17, C10orf105, C1QTNF5, C2orf72, C4orf36, CA5B, CABLES1,
CABP1, CABP5, CAPZA2, CBS, CCDC141, CCDC190, CCDC192, CCDC80, CCHCR1, CCL19, CCN1, CCND2, CCNG1, CD109, CD151, CD2, CD22, CD244, CD28, CD38, CD44, CD5L, CD6, CD63, CD84,
CDC42BPG, CDC42EP4, CDH26, CDKN1A, CDSN, CEBPA, CEBPD, CELA1, CFAP77, CHRDL1, CHST2, CISH, CKB, CLDN10, CLDN6, CLEC7A, CLU, CMTM6, CNGB3, CNKSR1, COTL1, COX6B2, CPE, CPNE4, CPPED1,
CPT1A, CREG1, CROT, CRY2, CSGALNACT1, CTH, CTSD, CTSE, CTSO, CTSZ, CXCL14, CXCR3, CYBA, CYFIP1, CYP4V2, CYP7B1, CYRIA, DAZAP2, DBP, DBX2, DCXR, DDAH1, DDIT3, DDO, DDR2,
DEK, DHRS1, DHRS7, DIO2, DKK3, DMPK, DMTF1, DOCK2, DOCK8, DRC11, DSN1, DTNA, DTX3L, DUOX2, DUSP18, DYRK4, E2F1, ECI2, EDNRB, EEF1A1, EFEMP2, EFR3B, EGR1, EIF2AK2, ELMO2,
EMP2, EMX2, ENTPD1, ENTPD2, EPHX1, EPHX2, EVC2, EZR, FADS1, FADS2, FAM107A, FAM117A, FAM120A, FBXO2, FCGRT, FCRLA, FGD6, FGFR1, FGFR3, FJX1, FKBP10, FLNC, FOS, FOXS1, FSTL1,
FTL, FXYD1, FZD2, GADD45B, GADD45G, GCSH, GFAP, GGTA1, GJA1, GJB5, GJB6, GLDC, GLIS3, GLUD1, GMNN, GNA13, GOLM1, GPAM, GPR143, GPR146, GPR37L1, GPR65, GRIN2C, GRK3, GRN,
GSC2, GTSE1, H3C13, HACD2, HAPLN1, HBEGF, HCAR2, HEPHL1, HEY1, HLF, HMGN1, HMOX1, HP, HPN, HPX, HSPB8, HTRA4, ICAM1, ICOS, ICOSLG, ID2, ID3, IDH2, IFI27L2, IGFBP2,
IGFBP5, IGFBP6, IGFBPL1, IL10RB, IL18R1, IL1B, ILDR2, INKA2, IRF9, ISLR, ITGA6, ITGA7, ITGAX, ITGB5, ITIH5, ITPKB, IZUMO1R, JAML, JCHAIN, JSRP1, JUNB, KCNE5, KCNJ16, KCTD1, KCTD19,
KDELR3, KIAA0040, KIAA2012, KLF9, KLHDC7A, KLK9, KYAT3, LACC1, LAMC1, LAPTM4A, LAT, LCAT, LFNG, LGALS3BP, LGALS9, LGI4, LHFPL1, LHPP, LHX2, LIN7C, LIX1, LPAR5, LRIG1, LRRC75A, LRTM2,
LTBR, LXN, LYN, MAEL, MAFB, MAOB, MAPK4, MAPKAPK3, MBD2, MCC, MCEMP1, MCUR1, MERTK, METTL6, MFAP3L, MFGE8, MFSD1, MGARP, MGLL, MGMT, MGST1, MICALL2, MLANA, MLC1, MMD,
MMD2, MMP14, MOB1A, MOV10, MPV17L, MPZ, MR1, MRAS, MSN, MSR1, MTMR11, MUC13, MXRA7, MXRA8, MYH15, MYLK2, MYO1F, MYORG, NAAA, NADK, NADK2, NAPRT, NBL1, NCAN, NCF2,
NCKAP1, NDRG2, NEBL, NEURL3, NFAM1, NFE2L2, NHERF1, NIM1K, NKAIN4, NKG7, NLRP1, NNT, NOTCH3, NPL, NPR2, NR5A1, NRARP, NRCAM, NRP2, NTM, NTRK2, NTSR2, NUGGC, NUP210L, NWD1,
OAF, OAT, ODC1, OGN, OSMR, OTX1, OXCT1, P4HA3, PAK6, PAMR1, PAPSS2, PAQR6, PAQR8, PARP12, PBXIP1, PCP4L1, PDE8B, PDLIM4, PDPN, PIERCE1, PIK3CG, PITPNC1, PLA1A, PLA2G15, PLA2G7,
PLAC8, PLCD4, PLCE1, PLD2, PLEK, PLEKHA4, PLEKHO2, PLIN2, PLPP3, PLXNB2, PM20D1, PMAIP1, PNPLA7, PON2, POU2AF1, POU2AF3, POU4F3, PPP1R15A, PPP1R2, PPP1R3C, PPP1R3G, PPP1R9B, PPP2R5A, PRDX5, PREX2,
PRKCD, PRNP, PRODH, PROS1, PRXL2A, PSAP, PSMA8, PTGR2, PTGS1, PTPN1, PTPN21, PTPRC, PTPRJ, PVRIG, PXMP2, PXMP4, PYGM, RAB3IL1, RAB5C, RAP2B, RAVER2, RAX, RBM44, RBP1, RD3L,
RFX2, RGL1, RGS1, RGS12, RHBDF2, RHOJ, RIDA, RIPK3, RIPOR3, RNASE10, RNASET2, RNF182, RNF213, RNF31, RORB, RRAGD, RYK, S100A10, S100A4, S100A6, S1PR1, S1PR3, SACK1G, SARDH, SBK2,
SCARA3, SCG3, SCIMP, SDC4, SERPINE2, SERPINF2, SERPINH1, SFRP5, SFT2D2, SFXN5, SH2D2A, SH3BGRL, SHISA5, SLA, SLAMF7, SLAMF8, SLC11A1, SLC12A4, SLC14A1, SLC1A2, SLC1A3, SLC22A4, SLC25A18, SLC25A33, SLC25A34,
SLC26A1, SLC27A1, SLC34A2, SLC38A3, SLC39A12, SLC3A2, SLC41A1, SLC43A3, SLC4A4, SLC6A11, SLC6A4, SLC7A10, SLC7A11, SLC7A2, SLC7A8, SLC8B1, SMO, SMPDL3A, SNN, SNTA1, SOAT1, SOX1, SOX9, SPACA1, SPACA9,
SPARC, SPARCL1, SPO11, SPRY2, SSMEM1, ST14, STAT1, STAT2, STAT3, STAT6, STEAP3, STK17B, STK40, STYXL2, SUCLG2, SUCNR1, SULF1, SUMO2, SUN2, SZRD1, TBC1D10A, TCEA3, TCERG1L, TEAD1, TESPA1,
TEX11, TFCP2L1, THRSP, TIAM1, TIMP3, TLR3, TLR7, TMCO4, TMEM176A, TMEM47, TMEM52, TMEM52B, TNFAIP8, TNFRSF19, TNFRSF1A, TNNC2, TNNI3, TOR3A, TOR4A, TP53INP1, TPRKB, TRAF7, TRIL, TRIM25, TRIM40,
TRIM47, TSHZ1, TSPAN12, TSPAN4, TSSK3, TST, TTYH1, TTYH3, UBR7, UCP2, UCP3, USP2, USP53, VAMP8, VCAM1, VIM, VPREB3, VWA1, WDFY4, WNK4, WNT5A, WNT7A, WNT7B, WWC1, WWTR1,
YAP1, ZC3HAV1, ZDHHC18, ZNF185, ZNF503, ZNF703, ZNF706, ZNF750, ZNFX1
